BRD-A01645196_garcinol_A375_24_h_10_um
Homo sapiens, Harmonizome dataset LINCS L1000 CMAP Signatures of Differentially Expressed Genes for Small Molecules

Set type: small molecule perturbation
Association: gene-small molecule associations by differential expression of gene following small molecule perturbation
Measurement: gene expression by L1000 assay

Increased expression (66):
- ERBB4 (erb-b2 receptor tyrosine kinase 4)
- CCNA1 (cyclin A1)
- FOLR1 (folate receptor alpha)
- SLC7A1 (solute carrier family 7 member 1)
- HMOX1 (heme oxygenase 1)
- CRISPLD2 (cysteine rich secretory protein LCCL domain containing 2)
- ACTA1 (actin alpha 1, skeletal muscle)
- EFNB2 (ephrin B2)
- ATM (ATM serine/threonine kinase)
- TFF1 (trefoil factor 1)
- ME2 (malic enzyme 2)
- TESC (tescalcin)
- PALLD (palladin, cytoskeletal associated protein)
- AKR1C2 (aldo-keto reductase family 1 member C2)
- KLHL41 (kelch like family member 41)
- DEPTOR (DEP domain containing MTOR interacting protein)
- GDF15 (growth differentiation factor 15)
- COL14A1 (collagen type XIV alpha 1 chain)
- CXCL12 (C-X-C motif chemokine ligand 12)
- EGR1 (early growth response 1)
- ASNS (asparagine synthetase (glutamine-hydrolyzing))
- MT1M (metallothionein 1M)
- RRAGD (Ras related GTP binding D)
- ARHGEF2 (Rho/Rac guanine nucleotide exchange factor 2)
- CCL19 (C-C motif chemokine ligand 19)
- DLK1 (delta like non-canonical Notch ligand 1)
- WFDC2 (WAP four-disulfide core domain 2)
- TFF3 (trefoil factor 3)
- PTN (pleiotrophin)
- AKR1C3 (aldo-keto reductase family 1 member C3)
- ODC1 (ornithine decarboxylase 1)
- CEBPB (CCAAT enhancer binding protein beta)
- PCK2 (phosphoenolpyruvate carboxykinase 2, mitochondrial)
- GADD45A (growth arrest and DNA damage inducible alpha)
- ZBTB18 (zinc finger and BTB domain containing 18)
- TUBB2A (tubulin beta 2A class IIa)
- CBS (cystathionine beta-synthase)
- MTHFD2 (methylenetetrahydrofolate dehydrogenase (NADP+ dependent) 2, methenyltetrahydrofolate cyclohydrolase)
- PHGDH (phosphoglycerate dehydrogenase)
- MME (membrane metalloendopeptidase)
- PLPP1 (phospholipid phosphatase 1)
- PHYH (phytanoyl-CoA 2-hydroxylase)
- LPAR2 (lysophosphatidic acid receptor 2)
- CHAC1 (ChaC glutathione specific gamma-glutamylcyclotransferase 1)
- CDKN1A (cyclin dependent kinase inhibitor 1A)
- XBP1 (X-box binding protein 1)
- SQSTM1 (sequestosome 1)
- NIBAN1 (niban apoptosis regulator 1)
- THBS4 (thrombospondin 4)
- NARS1 (asparaginyl-tRNA synthetase 1)
- SLC19A2 (solute carrier family 19 member 2)
- TTN (titin)
- RRP12 (ribosomal RNA processing 12 homolog)
- ARMCX2 (armadillo repeat containing X-linked 2)
- AKR1C1 (aldo-keto reductase family 1 member C1)
- SLC39A6 (solute carrier family 39 member 6)
- 1060P11.3
- GARS1 (glycyl-tRNA synthetase 1)
- PER2 (period circadian regulator 2)
- YBX3 (Y-box binding protein 3)
- PDGFA (platelet derived growth factor subunit A)
- PYCR1 (pyrroline-5-carboxylate reductase 1)
- TNNC1 (troponin C1, slow skeletal and cardiac type)
- TXNRD1 (thioredoxin reductase 1)
- DDIT4 (DNA damage inducible transcript 4)
- ASS1 (argininosuccinate synthase 1)

Decreased expression (47):
- AK2 (adenylate kinase 2)
- AK4 (adenylate kinase 4)
- ALDOC (aldolase, fructose-bisphosphate C)
- BICD2 (BICD cargo adaptor 2)
- CA12 (carbonic anhydrase 12)
- CCND2 (cyclin D2)
- CCNE2 (cyclin E2)
- CEACAM6 (CEA cell adhesion molecule 6)
- COL4A1 (collagen type IV alpha 1 chain)
- COL4A2 (collagen type IV alpha 2 chain)
- DDX17 (DEAD-box helicase 17)
- DMTF1 (cyclin D binding myb like transcription factor 1)
- ENC1 (ectodermal-neural cortex 1)
- ENO1 (enolase 1)
- FCGBP (Fc gamma binding protein)
- GATM (glycine amidinotransferase)
- H2BC8 (H2B clustered histone 8)
- HBB (hemoglobin subunit beta)
- HCAR3 (hydroxycarboxylic acid receptor 3)
- HOPX (HOP homeobox)
- HSD17B2 (hydroxysteroid 17-beta dehydrogenase 2)
- KANK1 (KN motif and ankyrin repeat domains 1)
- LAMB1 (laminin subunit beta 1)
- LEF1 (lymphoid enhancer binding factor 1)
- LGALS1 (galectin 1)
- NRIP1 (nuclear receptor interacting protein 1)
- PKM (pyruvate kinase M1/2)
- PLOD2 (procollagen-lysine,2-oxoglutarate 5-dioxygenase 2)
- PRKCA (protein kinase C alpha)
- PTMA (prothymosin alpha)
- S100A12 (S100 calcium binding protein A12)
- S100A8 (S100 calcium binding protein A8)
- S100A9 (S100 calcium binding protein A9)
- SERPINA3 (serpin family A member 3)
- SLC26A2 (solute carrier family 26 member 2)
- SLC5A3 (solute carrier family 5 member 3)
- SLC6A8 (solute carrier family 6 member 8)
- SPARC (secreted protein acidic and cysteine rich)
- SRGN (serglycin)
- STAG2 (STAG2 cohesin complex component)
- TCF4 (transcription factor 4)
- THBS1 (thrombospondin 1)
- TIMP3 (TIMP metallopeptidase inhibitor 3)
- TM4SF1 (transmembrane 4 L six family member 1)
- TMPO (thymopoietin)
- TUBB (tubulin beta class I)
- WNT5A (Wnt family member 5A)
